Organism: Homo sapiens
Source: Harmonizome dataset Tahoe Therapeutics Tahoe 100M Perturbation Atlas
Set type: drug perturbation
Association: gene-drug perturbation associations by differential expression of gene following drug perturbation
Measurement: gene expression by RNA-seq

Increased expression (100):
- CLTC (clathrin heavy chain)
- FNDC3A (fibronectin type III domain containing 3A)
- VMP1 (vacuole membrane protein 1)
- SMYD3 (SET and MYND domain containing 3)
- STAT1 (signal transducer and activator of transcription 1)
- NCOA3 (nuclear receptor coactivator 3)
- NEDD4L (NEDD4 like E3 ubiquitin protein ligase)
- PRRC2C (proline rich coiled-coil 2C)
- ANKRD36C (ankyrin repeat domain 36C)
- LDHA (lactate dehydrogenase A)
- RPL23 (ribosomal protein L23)
- TRIO (trio Rho guanine nucleotide exchange factor)
- INTS6 (integrator complex subunit 6)
- ADARB1 (adenosine deaminase RNA specific B1)
- APP (amyloid beta precursor protein)
- AGAP1 (ArfGAP with GTPase domain, ankyrin repeat and PH domain 1)
- IFI6 (interferon alpha inducible protein 6)
- CDK12 (cyclin dependent kinase 12)
- PARP14 (poly(ADP-ribose) polymerase family member 14)
- NRIP1 (nuclear receptor interacting protein 1)
- SP100 (SP100 nuclear body protein)
- MCL1 (MCL1 apoptosis regulator, BCL2 family member)
- LIMCH1 (LIM and calponin homology domains 1)
- KIF1A (kinesin family member 1A)
- SET (SET nuclear proto-oncogene)
- HSPA8 (heat shock protein family A (Hsp70) member 8)
- ACTN1 (actinin alpha 1)
- BZW1 (basic leucine zipper and W2 domains 1)
- STK4 (serine/threonine kinase 4)
- AHR (aryl hydrocarbon receptor)
- LPCAT1 (lysophosphatidylcholine acyltransferase 1)
- EFNA5 (ephrin A5)
- RPS3 (ribosomal protein S3)
- ZSWIM6 (zinc finger SWIM-type containing 6)
- CEMIP (cell migration inducing hyaluronidase 1)
- MED13 (mediator complex subunit 13)
- PPP6R3 (protein phosphatase 6 regulatory subunit 3)
- TBC1D8 (TBC1 domain family member 8)
- RIMS2 (regulating synaptic membrane exocytosis 2)
- FBXL20 (F-box and leucine rich repeat protein 20)
- STAU1 (staufen double-stranded RNA binding protein 1)
- SGMS1 (sphingomyelin synthase 1)
- DOCK5 (dedicator of cytokinesis 5)
- ASCC3 (activating signal cointegrator 1 complex subunit 3)
- HUWE1 (HECT, UBA and WWE domain containing E3 ubiquitin protein ligase 1)
- EIF2AK2 (eukaryotic translation initiation factor 2 alpha kinase 2)
- ERRFI1 (ERBB receptor feedback inhibitor 1)
- CEP250 (centrosomal protein 250)
- LUC7L3 (LUC7 like 3 pre-mRNA splicing factor)
- ENO1 (enolase 1)
- HSP90AB1 (heat shock protein 90 alpha family class B member 1)
- LPP (LIM domain containing preferred translocation partner in lipoma)
- ATP2B1 (ATPase plasma membrane Ca2+ transporting 1)
- PPP1R12A (protein phosphatase 1 regulatory subunit 12A)
- TMTC2 (transmembrane O-mannosyltransferase targeting cadherins 2)
- EXT1 (exostosin glycosyltransferase 1)
- HELZ2 (helicase with zinc finger 2)
- VCP (valosin containing protein)
- ANKRD12 (ankyrin repeat domain 12)
- ATXN1 (ataxin 1)
- SBF2 (SET binding factor 2)
- NDRG1 (N-myc downstream regulated 1)
- LHFPL2 (LHFPL tetraspan subfamily member 2)
- NABP1 (nucleic acid binding protein 1)
- KPNA4 (karyopherin subunit alpha 4)
- VAV3 (vav guanine nucleotide exchange factor 3)
- ASPH (aspartate beta-hydroxylase)
- ITGB1 (integrin subunit beta 1)
- FNBP1L (formin binding protein 1 like)
- CSNK1A1 (casein kinase 1 alpha 1)
- TSC22D2 (TSC22 domain family member 2)
- TNFAIP8 (TNF alpha induced protein 8)
- NFAT5 (nuclear factor of activated T cells 5)
- DYNC1H1 (dynein cytoplasmic 1 heavy chain 1)
- KTN1 (kinectin 1)
- YWHAG (tyrosine 3-monooxygenase/tryptophan 5-monooxygenase activation protein gamma)
- RABGEF1 (RAB guanine nucleotide exchange factor 1)
- PITPNC1 (phosphatidylinositol transfer protein cytoplasmic 1)
- ZNF217 (zinc finger protein 217)
- TRIP12 (thyroid hormone receptor interactor 12)
- GPHN (gephyrin)
- NCOA6 (nuclear receptor coactivator 6)
- SEPTIN9 (septin 9)
- EGFR (epidermal growth factor receptor)
- ADAR (adenosine deaminase RNA specific)
- MAP7 (microtubule associated protein 7)
- CREBBP (CREB binding lysine acetyltransferase)
- RAD51B (RAD51 paralog B)
- MYOF (myoferlin)
- KRT18 (keratin 18)
- ANKRD17 (ankyrin repeat domain 17)
- BAZ1A (bromodomain adjacent to zinc finger domain 1A)
- KRT86 (keratin 86)
- EIF4G3 (eukaryotic translation initiation factor 4 gamma 3)
- CYFIP1 (cytoplasmic FMR1 interacting protein 1)
- HNRNPC (heterogeneous nuclear ribonucleoprotein C)
- PTK2 (protein tyrosine kinase 2)
- ADGRG6 (adhesion G protein-coupled receptor G6)
- CTNNA1 (catenin alpha 1)
- ENAH (ENAH actin regulator)

Decreased expression (100):
HMGCS1, FTH1, ZMYND8, ACSS2, PTMA, LASP1, HSPA5, IGFBP5, ZFP36L1, INPP4B, PBX1, MUC6, FADS2, GRB7, RARRES1, POTEF, P4HB, RPL19, HSP90B1, TMSB4X, ACACA, PDIA3, FDPS, FASN, MLLT6,
ELOVL5, RPL35A, PABPC1, MDM2, TMSB10, KAZN, ACTG1, CCND1, CD46, LMAN1, MSMO1, SERPINA3, CCNL1, CD24, TMEM165, INSIG1, SREBF2, ERO1A, IDI1, OSMR, ESYT2, NFKBIZ, MACC1, RPS6, NAALADL2,
TMEM123, FDFT1, DSTN, NFKBIA, GOLGA4, ERBB2, TCN1, UBC, SCD, S100A8, LRP1B, TRPC4AP, RAB22A, S100A14, GSE1, NCAM2, PERP, S100A6, DHRSX, TPM4, TPCN1, TMEM41B, RNASE1, BCAS1, SHANK2,
ELF3, CCNI, NUCKS1, SQLE, YWHAB, SRP54, ZNF652, KDELR2, ABCC3, TBL1XR1, TOP6BL, CALM1, TNS3, RAB27B, PDCD4, HMGB1, LOC112694756, KIF16B, ANKRD30A, HSPB1, ALDH3B2, MVD, SOD2, IER3, DAAM1

Set: (R)-Verapamil (hydrochloride)_BT-474
(R)-Verapamil (hydrochloride) perturbation in BT-474 cell line (Tahoe Therapeutics)
